Organism: Rattus norvegicus
Source: Enrichr library DrugMatrix
Set type: genes differentially expressed in rat or human cells and tissues after a compound
Resource: https://ntp.niehs.nih.gov/drugmatrix/

Up-regulated or higher (284):
Ppp4r3a, Mag, Rcor1, Mrpl43, Dlgap4, Enpp2, Tsn, Ppp3ca, Med1, Tmed7, Kmt5a, Alcam, Sc5d, Txnip, Dapk1, Hip1, Clic2, Capn15, Mxd4, Mgll, Usp2, Ibsp, Casr, Ak3, Fst,
Psmd4, Magt1, Papolb, Fth1, Slc4a1, Glod5, Galm, Tmem252, Chd7, Rfx1, Sertad2, Adipor2, Gadd45a, Pnrc1, Klf7, Cnot7, Rpp25l, Rbm25l1, Atp2b1, Dgkg, Cisd2, Mgat3, Hddc2, Klf6, Top1,
Clcn1, Mtmr9, Agtrap, Rasa1, Irf2bpl, Myo9b, Pcmtd2, Hand1, Abcb10, Klhl42, Tcf12, Sars1, Man2a1, Hipk2, Cyp26b1, Alb, Mrps5, Med19, Pdia3, Nup214, Mrpl18, Itm2c, Plpp3, Espn, Avpr2,
Trappc5, Arhgef12, Srrm2, Kdm5b, Brd2, Cfl1, Rbsn, Tspyl4, Ppargc1a, Camk2n1, Asxl1, Rnls, Acsl1, Src, Nf1, Pts, Maf, Mtdh, Trio, LOC682217, Dyrk2, Gldc, Ahdc1, Dst, Slc25a30,
Cdc42, Bmpr1a, Zbtb7a, Vps51, Abi1, Nr2f2, Bach1, Plagl1, Nfib, Tor1aip1, Mecom, Slc4a4, Hrg, Igfbp3, Mef2a, Slc17a5, Ddx24, Atp6v1a, Mrpl45, Bend5, Palm2akap2, Creg1, Enpp1, Camk2g, Pgap6,
Isg20l1, Ipmk, Lrp6, Rnf166, Dnajb9, Ints13, Stat3, Rai14, Srrm1, Usp7, Gpr21, Ghdc, Stt3b, Gsta2, Vdr, Paics, Secisbp2l, Psma6, Acp2, Banf1, Cd47, Wdfy1, Dcn, Baat, Sert1,
Gapvd1, Asic3, Pdpk1, Tcf4, Zcchc7, Ccnt2, Sfxn5, Hmga2, Csde1, Psma4, Ednrb, Desi2, Cideb, F5, Utp3, Popdc2, Nlgn2, Ctsl, Prkaa2, Smad5, Papola, Apoc1, Zeb1, Cdkn1c, Cyp51,
Cdk19, Hspa5, Ube2g1, Cpne3, Cblb, Rpp14, Lamp2, Klf9, Gda, Msi2, Anp32a, Tnf, Nsmaf, Tob2, Atrx, Inhbe, Wbp1l, Spon1, Homer2, Ca2, Gpatch8, Zfp462, Csad, Pecr, Ca3,
Dnajc3, Dusp2, Chd4, Msl2, Rab8b, Zdhhc20, Serpini2, Eif3a, Rbms3, Loxl2, Pum1, Abcc4, Bcr, Qki, Foxa3, Marcks, Rassf5, Pdlim5, Nt5e, Scn4a, Ankra2, Cipc, Abcc1, Il6st, Ccdc86,
Enpep, Ptprj, Chst10, Yme1l1, Id4, Ube2b, Mllt3, Kmt2e, Vapb, Bmpr2, Mpp1, Prlr, Syt17, Tsc22d4, Ddx6, Wdr37, Pabir1, Tacr1, Pgap2, Nptxr, Glul, Tpp1, Cxxc5, Pals1, Gnptg,
Ybx1, Lman1, Add3, Faap24, Prkar2a, Znrf1, Jmjd1c, Mmp2, Cdc50a, Eps8, Adora3, Scd2, Rabl6, Igfbp5, Ccng1, Cavin1, Galnt2, Fndc3b, Fyttd1, Adap2, Slc22a12, Klf4, Uty, Pxmp4, Map3k12,
Xylb, Oxr1, Copz1, Cpd, P4ha1, Trrap, Mau2, Bckdhb, Pigr

Down-regulated or lower (316):
Etnk1, Snx5, Col4a5, Snx3, Cndp1, Gamt, Ezr, C1qbp, Mrfap1, Atp6v1f, Cib1, Sostdc1, RGD1564906, Calml4, RGD1561181, Rpl12, Bri3, Bdh2, Ccdc47, Mrps33, Rps15, Eef1b2, Usp5, Inmt, Aldh6a1,
Nnt, Atp1b1, Rack1, Ndrg1, Fmo1, Ndufa5, Hadhb, Slc3a1, Tgm2, Rps3a, Rpsa, Churc1, Cltrn, Rab29, Gspt1, Calb1, Sumo3, Comt, Akr7a3, Fh, Furin, Tbca, Gdi2, Hprt1, Eci3,
Mif, Sub1, Cox5a, Mrpl15, Samm50, Nit1, Atp5f1c, Spp2, Snw1, Plbd2, Nedd8, Pbld1, Uso1, Cd74, Rpl32, Pgk1, Arl2bp, Cltc, Prdx2, Trappc1, Pacc1, Prdx1, Pttg1ip, Kiaa1191, Eif2s2,
Lrp2, Plekhb2, Myh9, Akr1a1, Abhd14b, Cops9, Cela1, Galnt11, Haao, Esd, Cox7a2l, Csrp1, Plac8, Cox7b, Mgp, Cxcl12, Slc37a4, Tmem176a, Maf1, Sdhd, G0s2, Ndufb5, Eif4a1, Atp5mc1, Rnasek,
Tst, Epcam, Stmn1, Slc25a3, Gpx3, Acsm2, Sdhb, Higd2a, Mpc1, Rpl10, Nat8f3, Atp5f1a, Nedd4, Sparc, Sec11a, Sptbn1, Rnf5, Mdh2, Cryab, Dusp3, Hexa, Atp5mc3, Idh3g, Acaa2, Psmb3,
Rab11a, Pgam1, Acy1, Tns1, Umod, Crtap, Copa, Selenof, Aadat, C18h18orf32, Hcfc1r1, Gatm, Lactb2, Atp5mc2, Tbce, Phb2, Gnb1, Bcap31, Cd63, Cycs, Gclc, Rexo2, Tspan3, Ltbp4, Bsg,
Tubb4b, Micos10, Txn1, Nit2, Nudt4, Lrpap1, Grhpr, Pah, Vdac2, Dpp7, Crym, Vdac3, Cmbl, Agxt2, Anpep, Acadm, Folr1, Tmem14c, Mtmr11, Cstb, Slc22a1, Anxa1, Immt, Gsta3, Coa5,
Ndufs7, Smim7, Ptgr2, Selenop, Rps6, Rbm39, Rpl23, Tmem50a, LOC690109, Rbp1, Guk1, Tmed2, Ndufa10l1, Rab5if, Pcbp1, Wbp2, LOC302085, Sypl1, Atp5pb, Apcs, Calm3, Mrpl17, Rps17, Iah1, Acss2,
Mat2b, Ldhal1, Cryz, Plpbp, Rida, Odc1, Kgd4, Atp6ap2, Rps11, Dnpep, Dpp4, Msrb1, Marchf6, Ndufb8, Defb1, Ankrd13c, Uba2, Tff3, Sdcbp, Atp5f1d, Ldha, Adi1, Taldo1, Mrpl53, Pfdn5,
Psmb7, Btf3, Fxyd2, Fbln5, Hsbp1, Ssr2, Gstp1, Nme2, Calm2, Bkgd, Sod1, Sar1b, Fbp1, Lamtor1, Ldhb, Glb1, Itpa, Cisd1, Oxa1l, Ndfip1, Apoe, Pnp, Btbd1, Rps8, Ugdh,
Osgin1, Serf2, Hspe1, Ppp1cc, Mcee, Ap2m1, Nherf1, Tprg1l, Fmc1, Gabarap, Rpl39, Mtch2, Mrps23, Psme1, Ndufa3, Vps29, Wfdc2, Ethe1, Slc22a2, Rps20, Rps10, Uqcrc2, Eif4g2, Dstn, Ces1c,
Degs1, Thnsl2, Hadh, Acox1, Rpl29, Mrps12, Tagln2, Slc22a18, Rps19, Tpt1, Nipsnap1, Npc2, Hmgn1, Cotl1, Khk, Rhoc, Pccb, Srsf5, Cmpk1, Hspa8, Dram2, Mccc1, Psat1, Ndufb11, Psph,
Cyb5a, Rarres2, Atp5po, Krt7, Serp1, Dio1, Decr1, Scoc, Ivns1abp, Retsat, RT1-Da, Dcxr, Pfdn1, Ndufb10, Nrep, Grpel1

Set: 6-Mercaptopurine-25 mg/kg in Corn Oil-Rat-Kidney-3d
